Organism: Homo sapiens
Source: Enrichr library LINCS L1000 Chem Pert
Set type: genes differentially expressed after treatment with a drug or compound
Resource: https://clue.io/

Up-regulated or higher (56):
CPM, CD47, IL7R, MN1, IQGAP1, STC1, CHI3L1, ENPP2, PEG3, CAPG, MEIS2, CKB, CLEC2B, LOX, EGR1, HILPDA, FMO2, CFI, EPAS1, SORT1, TCTN1, GADD45B, IFITM1, EIF5A, ADIPOQ,
STC2, ALDH5A1, GPX3, VTCN1, CTSZ, AIF1, ATF3, GPNMB, PLAT, GALNT12, MDFIC, APLP2, HEG1, IGFBP2, TIMP3, ITFG1, CALD1, PPP1R1A, BSG, AQP1, ALDH6A1, TMT1A, ERBB4, ISG15, LAMP2,
NR4A2, IDO1, IGFBP5, NOS3, KCNJ2, FOLR1

Down-regulated or lower (43):
ALDH1A1, GPX2, PCNA, NRIP1, AKR1B10, FBL, SOX9, TCN1, NOP56, HNRNPD, HNRNPA1, RPP38, SPINK1, USP22, YBX3, EIF5A, IRS2, CXCL8, S100P, DDX39A, FASTKD5, CRK, CDC42EP4, TSPYL5, BTG1,
SNRPB, DNAJB1, TLE1, HSPA1A, LTF, TRAPPC3, RNPS1, POLG2, MYO10, MARCKS, BASP1, BAZ1A, KRT10, TIMM9, DKK1, MARCKSL1, TUBB6, SERPINB5

Gene list: LJP007 A549 24H-dinaciclib-0.12
